Gene list: icSARS-Cov_Day4_None_GSE50000
Species: Homo sapiens
Database: Harmonizome dataset GEO Signatures of Differentially Expressed Genes for Viral Infections
Study: GSE50000
Link: http://www.ncbi.nlm.nih.gov/geo/query/acc.cgi?acc=GSE50000
Set type: virus perturbation
Association: gene-virus associations by differential expression of gene following viral infection
Measurement: gene expression by microarray

Increased expression (300):
AHCYL2, CACNA1E, GJA10, CYP3A5, LRFN2, FCRL6, REG1B, PSD, MEI4, FGF22, RIMS4, KPRP, SLC35F4, ABCC12, OR4K5, LHFPL5, OR5AR1, FBXO34, DUSP29, THEM5, LOC730159, GABRA5, EN1, SAXO1, TYR,
DSCAML1, ZIC5, APOA1, GML, SPTLC2, TAS2R1, TECTA, WNT1, VXN, LHX3, LBP, NLRP5, RNF112, TAS1R1, TMEM184A, SST, MYT1L, CLEC3A, NPAS3, PHOX2B, NKX2-6, BCL2L10, C1orf105, BSN, MAGEE2,
STX1B, FHL5, OR10G4, DPP10, OR5AK2, NEUROG2, POU4F3, TRIM66, MAGEB16, TMEM222, FGA, IL17B, OR1L8, KLK6, OR1E2, ZP1, SLC6A18, TDRD6, RTP2, UPP2, OR4C6, USP27X, SLFNL1, CTNNA2, ACOT12,
CDH7, PRIMA1, OR5T2, OR8K3, AQP8, SUB1, VWC2L, SP7, DRD5, NALCN, UGT1A1, IRX6, IQGAP1, BNIP5, APOA5, OMP, HOXA13, ACSM1, SEPTIN12, DMBX1, FGF19, CPVL, ENTHD1, SLC30A3, CYP21A2,
ASXL3, PDE6C, TRIM15, QNG1, CIMIP1, CAMKV, LRIT1, NANOS3, BCO2, KCTD4, NTSR2, TAF7L, MYO7B, GFAP, TRHDE, SLC6A1, EPS8L3, ZKSCAN2, SRP54, CLDN16, CHRNA2, OR5L2, TSKS, IGLON5, IHH,
TTR, NONO, SPMAP2, ACTL7A, BCAM, TAF7, FSD1, UVRAG, TCF20, SLC39A7, TENM1, CEP128, CSHL1, GRM7, PGM3, JRK, BANF2, OR12D2, TTLL10, MUC20, SCN10A, TNFSF15, MSMB, CRABP2, MICAL2,
SIX3, KBTBD4, DUSP15, TFF3, ANKDD1B, MRPS2, OR6C6, DMBT1, GALR2, SLC22A25, INS, RET, KCNK4, REG1A, SERPINI2, PROKR2, FOLR2, GPR62, FADS3, CPLX4, MPPED1, MSH4, CLRN1, STRC, TNFSF10,
SORCS1, HSBP1, PAPPA2, SLCO1B3, CLPS, TEX46, OR5P2, ALDH8A1, L3MBTL4, TJAP1, MUSK, FOXD2, NPFFR1, ATG4D, SLC1A7, GJB1, SLC22A7, UBA5, OR6K6, PKD1L2, PKDREJ, OXTR, XRCC5, NPHS1, ONECUT1,
SCRT1, LRRC63, QRFP, OR1S1, SERPINA12, ATF7IP, WNT8B, TMED10, ATP6V1G1, C5orf47, ALPI, VCP, PIK3C2B, ABCA13, ADORA1, IMPG1, ANO2, GJC3, EXOSC7, CACNA2D4, RBM6, ZDBF2, KIRREL2, CACFD1, EFCAB9,
ADAMTS18, RNF148, HSPB9, UNC13C, ATP6V1E2, CD164, PANK3, AP4M1, PCSK2, DDX51, SLC22A6, ASPG, KRTAP24-1, UNC80, SOX14, C16orf90, SLC67A2, KLK9, OR4A5, TFAP2B, MS4A10, OGDHL, HSP90AA1, TTYH1, TMEM229A,
VSTM2L, CRHR1, OR2A14, DHCR24, HOXB1, TSPEAR, HOXD10, TAGLN2, C4orf36, CALN1, CSMD2, AGBL4, FERMT1, TBXT, QRICH2, C10orf62, HNF4G, MMP21, LYPD4, SINHCAF, ZIC3, FSIP2, SLC44A5, CDKAL1, UTF1,
FBXO28, GPR156, ZNF426, SLC1A2, SPRN, ADGRA1, HOXC8, IGSF3, GPR101, TNFRSF8, CRYBB2, CEACAM18, TPTE2, CFAP184, POLR2L, TMCO2, TAC3, OR13C8, GABRB2, SFRP5, NDUFS6, ERN2, ASB7, CCDC7, PTGS2

Decreased expression (300):
CLGN, KERA, SERPINA5, COL25A1, GCNT3, SP8, HIPK4, PPP6R1, MATN1, PCDH10, STXBP5, TAC1, GABRA2, UGT2B7, EHD3, DEMA1, NMT2, LCORL, OR5D18, DRAXIN, ANO5, SERPINA6, BTN1A1, PROKR1, TLX1,
CSMD1, SEZ6, OR7D4, EEF1B2, SMYD4, LMX1A, TMEM184C, DACH2, STXBP5L, DCC, GRIA4, PDE6A, ADAD1, DHX35, WFIKKN2, SLC17A3, LRP2BP, LRRD1, RAB3B, GABRG1, GRIA2, NF2, UST, CCDC73, TRPM3,
MFAP3, TBCK, PDSS2, SLC5A2, PAN2, MAPK4, TKTL2, TPST2, LRRC7, SYNJ2, ITIH6, EOGT, SLC6A19, PAK5, FAM50B, WDR37, TMEM150C, EIF5A2, AKR1D1, OR6K2, RBM41, CACNA1G, TRIP4, FASTK, FLACC1,
SNAP91, AVEN, SIM1, CCNQ, MUC13, DRD1, CLHC1, FBXW7, EPG5, FBXL21P, TNIK, DHH, OR6B2, JAZF1, LIN7A, EP400, FZD10, PLCZ1, NXPH1, CDH19, ERMP1, LAMC3, CHERP, HOXD11, NSD1,
GLYAT, POU1F1, UGGT1, ADAMTS20, KHDRBS2, ZFP91, USP24, ESS2, SEMA4B, MGAT4C, OR2T1, VPS13B, BLCAP, FGF3, AFAP1, OLIG2, GPR45, UTS2, IFT80, PVALB, GSX2, PNLIPRP2, KRT76, ANO4, OTP,
SPHKAP, TMEM86B, MRPL9, MRGPRX1, ZNF778, USP44, CNTN5, CAGE1, FERRY3, TCF7L2, CACNB4, OR4K15, LHCGR, SPATA4, ALPP, PLG, WDR64, MED23, ZFP1, RTTN, MMS19, DPH3, TRIM24, GRID2, SLC2A9,
OTX2, BICD1, CCRL2, G6PC2, OBP2B, SERINC5, OGA, ACCSL, MINDY4, NEIL2, TMCO1, KHDC4, CYTH1, RLF, GTF3C2, PIGC, CDK12, SAMD15, SYTL5, PTPRH, SPIN1, KLHL20, SV2A, NHLH1, BCDIN3D,
PAX4, KIAA1614, MTHFD1L, MED17, MUTYH, ZBTB24, RAMP3, VRK3, CDC23, CYP4F12, NFATC3, RXFP3, GABRA6, ADGRG2, TRPC4AP, OR4C16, PHKA2, POLR3H, METTL14, DIPK1C, HSD17B6, COL11A1, CTDP1, RAG1, SEMA5A,
SPRY3, GTF2IRD1, CPS1, PAX6, ZC3H11D, SLC25A12, SCUBE1, CORO6, RPS6KB1, POLR3C, NGF, MAGEB5, PALM3, BRWD3, LCLAT1, CHST14, SLC15A5, S100PBP, ABRAXAS1, CYP2U1, POU3F3, CPD, PROK2, TRIM31, C3orf18,
AURKC, EML3, DDX3Y, TBC1D17, MRPL44, MSH2, NTNG2, SLCO6A1, PHACTR4, OLFM4, FRYL, FABP9, ISLR2, OR52K2, SLC60A2, ELMO1, PEBP4, TACR3, RPS11, TUBGCP5, HRH1, LYPLA2, SLC32A1, LRRC52, ZP2,
KDM5A, EIF4ENIF1, TAB2, SANBR, HEY2, LRRC69, YWHAB, PABPC4, CLN3, SMURF1, TMEM169, SLC6A7, PHF23, DENND4C, CFAP97D1, VMO1, CDKN2A, ARHGAP27, LRPPRC, CIC, KRT12, SPOCK1, KCNJ9, DTNB, ZDHHC20,
RBM15, FLNA, ANKH, DISP1, SLC6A5, UBOX5, PCYT1B, DISC1, EIF2B5, ANGPTL1, GJA8, SLC9A1, WBP2NL, ARNT, FGD6, KLF1, SLC2A3, OR8I2, PI4KB, ADGRF2P, USP53, PAM16, TEX13A, RFX6, WNT9A
